Gene set: CRCGN017_MCF10A.TP53.M_24H:P01
Species: Homo sapiens
Database: Harmonizome dataset Carcinogenome Chemical Perturbation Carcinogenicity Signatures
Description: 2-naphthylamine 102.67 um perturbation at 24 h in MCF10A.TP53.M (Carcinogenome)
Set type: small molecule perturbation
Association: gene-small molecule perturbation associations by differential expression of gene following small molecule perturbation
Measurement: gene expression by L1000 assay

Increased expression (92):
LGMN, PPP1R13B, GPER1, CNRIP1, ADRB2, WFS1, ACAA1, HLA-DRB4, SLC5A6, IKBKE, CAPN1, NFKBIE, KLK11, ASRGL1, LYN, PLA2G15, HLA-DMA, GOLGA8F, SCAMP4, DENND2D, C5, ABLIM3, CEP164, CHIA, ENDOU,
SULT2B1, DIO2, MUC1, VAV3, PKIG, MYLIP, PLXND1, EPN2, P2RY6, AACS, CDH22, TIMM22, CASQ2, USP6NL, LILRB4, KLK12, SPINK5, CLASRP, RHEX, H2AJ, PGR, AOC1, EI24, KCNJ14, APOE,
SNTB2, ECHDC2, PLAG1, SERPINF1, CNTN2, SLC9A8, GRM3, GABRE, EXT1, PACSIN3, MITF, PLOD3, SOBP, FRMD4B, GTPBP6, COG4, POM121L2, PILRB, ZNF692, CPM, MCF2L, ELAPOR1, NALF1, TMOD1, DEPTOR,
STX18, EDAR, TNS2, MMP1, ARHGAP9, GTPBP8, SNAP91, TGM3, RASIP1, SNTA1, SNCA, STAT5A, LPAR2, ST3GAL5, SLC22A14, EMP2, VSIG10

Decreased expression (47):
- KIF14 (kinesin family member 14)
- CCNB1 (cyclin B1)
- ADH5 (alcohol dehydrogenase 5 (class III), chi polypeptide)
- KIF23 (kinesin family member 23)
- TXNDC5 (thioredoxin domain containing 5)
- RAI14 (retinoic acid induced 14)
- FZD7 (frizzled class receptor 7)
- NGRN (neugrin, neurite outgrowth associated)
- ZNF274 (zinc finger protein 274)
- CANT1 (calcium activated nucleotidase 1)
- DCTD (dCMP deaminase)
- EXO1 (exonuclease 1)
- CNIH4 (cornichon family member 4)
- ECT2 (epithelial cell transforming 2)
- RAD17 (RAD17 checkpoint clamp loader component)
- ASPM (assembly factor for spindle microtubules)
- RGS2 (regulator of G protein signaling 2)
- CDK4 (cyclin dependent kinase 4)
- ERCC6L (ERCC excision repair 6 like DNA helicase)
- MACF1 (microtubule actin crosslinking factor 1)
- KRT14 (keratin 14)
- TAF1A (TATA-box binding protein associated factor, RNA polymerase I subunit A)
- MOCS2 (molybdenum cofactor synthesis 2)
- ACTA2 (actin alpha 2, smooth muscle)
- SKA1 (spindle and kinetochore associated complex subunit 1)
- LPO (lactoperoxidase)
- CYREN (cell cycle regulator of NHEJ)
- PEX19 (peroxisomal biogenesis factor 19)
- AK6 (adenylate kinase 6)
- KIF18A (kinesin family member 18A)
- TAF9 (TATA-box binding protein associated factor 9)
- IL2RG (interleukin 2 receptor subunit gamma)
- MAP4K4 (mitogen-activated protein kinase kinase kinase kinase 4)
- FTSJ1 (FtsJ RNA 2'-O-methyltransferase 1)
- PTPRZ1 (protein tyrosine phosphatase receptor type Z1)
- AMZ2 (archaelysin family metallopeptidase 2)
- F2RL1 (F2R like trypsin receptor 1)
- PSMG1 (proteasome assembly chaperone 1)
- FBXO5 (F-box protein 5)
- KNTC1 (kinetochore associated 1)
- SMC1A (structural maintenance of chromosomes 1A)
- CHAF1B (chromatin assembly factor 1 subunit B)
- FBXO28 (F-box protein 28)
- B4GALT3 (beta-1,4-galactosyltransferase 3)
- NELFE (negative elongation factor complex member E)
- CLDND1 (claudin domain containing 1)
- CERS2 (ceramide synthase 2)
